# BRD-A11007541_B4313_PC3_6.0_h_10.0_um

Organism: Homo sapiens
Source: Harmonizome dataset LINCS L1000 CMAP Signatures of Differentially Expressed Genes for Small Molecules
Set type: small molecule perturbation
Association: gene-small molecule associations by differential expression of gene following small molecule perturbation
Measurement: gene expression by L1000 assay

Increased expression (48):
JUN, TPD52L1, EZR, GADD45A, CACYBP, FOSB, XBP1, IFI6, H1-2, DNAJB1, DUSP2, TMSB15A, SEL1L3, SERPINH1, SLC7A11, MAPKAPK5, CD52, ZFP36, SST, UCP2, CEP57, ATF3, HMOX1, IGHD, INSIG1,
HSPA1A, CDKN1A, IGL, HLA-DQA1, PAPSS2, HSPB8, IGKV4-1, HECA, MAFB, CYBB, 1060P11.3, TIMP3, MAP7, IGKV1-5, P4HA2, WIF1, SLC75A1, HSPA6, BLNK, DNAJB4, KIF5C, CITED2, GPNMB

Decreased expression (21):
- NRN1 (neuritin 1)
- NFKBIA (NFKB inhibitor alpha)
- TCN1 (transcobalamin 1)
- HOXA10 (homeobox A10)
- CA12 (carbonic anhydrase 12)
- CXCL8 (C-X-C motif chemokine ligand 8)
- CXCL5 (C-X-C motif chemokine ligand 5)
- C3 (complement C3)
- NFIB (nuclear factor I B)
- CCND1 (cyclin D1)
- TOP2A (DNA topoisomerase II alpha)
- CEACAM5 (CEA cell adhesion molecule 5)
- TRIM29 (tripartite motif containing 29)
- S100A7 (S100 calcium binding protein A7)
- PI3 (peptidase inhibitor 3)
- IER3 (immediate early response 3)
- RARRES1 (retinoic acid receptor responder 1)
- PLK1 (polo like kinase 1)
- SRPX (sushi repeat containing protein X-linked)
- CDCA4 (cell division cycle associated 4)
- NUP85 (nucleoporin 85)
